CRCGN015_MCF10A_48H:E01
Homo sapiens, Harmonizome dataset Carcinogenome Chemical Perturbation Carcinogenicity Signatures

tin (ii) chloride 99.96 um perturbation at 48 h in MCF10A (Carcinogenome)

Set type: small molecule perturbation
Association: gene-small molecule perturbation associations by differential expression of gene following small molecule perturbation
Measurement: gene expression by L1000 assay

Increased expression (86):
MAMLD1, PACSIN3, CHMP6, SLC37A4, HMOX1, MINDY1, PGCKA1, METRN, ELF4, VAMP8, ELMO3, ADGRD2, IL17RB, UXS1, SCRN1, ATP6V1B1, WIPF2, RBX1, ANAPC10, AXIN1, NUBP2, CLCNKB, RRAS2, PIGB, DDX42,
ABTB2, GRAMD2B, OSGEP, FXYD2, PDE1B, TET3, ATP6V0A4, CATSPERH, IL13, CERS2, SLC43A3, UGT8, MOK, PRSS58, DNASE1, NPIPB6, SPTAN1, ZNF787, NFATC3, NOC4L, CCL17, CTRC, DECR2, MTHFSD, CTRL,
LYRM9, PDCD1, PSMC3, TRNAU1AP, AMN, SLC13A2, CEP131, MCTP2, PTPN14, PIGQ, CD70, SLC6A7, ITPKA, GPR171, MPC1, HBA1, PARK7, GCN1, LCMT1, GCNT2, CA2, PKM, REG1A, SH3BP1, PDE8A,
A1CF, BIRC3, KLK1, CDK2AP1, ADORA1, DCTPP1, SCTR, MAN2C1, PYDC1, NINJ2, PRR13

Decreased expression (41):
- MSMO1 (methylsterol monooxygenase 1)
- TUBB6 (tubulin beta 6 class V)
- SNX7 (sorting nexin 7)
- CDKN1B (cyclin dependent kinase inhibitor 1B)
- HMGCS1 (3-hydroxy-3-methylglutaryl-CoA synthase 1)
- YME1L1 (YME1 like 1 ATPase)
- PSMD10 (proteasome 26S subunit, non-ATPase 10)
- S100A8 (S100 calcium binding protein A8)
- VIM (vimentin)
- MRPS2 (mitochondrial ribosomal protein S2)
- MT2A (metallothionein 2A)
- RAI14 (retinoic acid induced 14)
- KLF10 (KLF transcription factor 10)
- OAT (ornithine aminotransferase)
- IRF1 (interferon regulatory factor 1)
- TM9SF3 (transmembrane 9 superfamily member 3)
- UBE2V2 (ubiquitin conjugating enzyme E2 V2)
- SLCO1B3 (solute carrier organic anion transporter family member 1B3)
- BNIP3L (BCL2 interacting protein 3 like)
- ROBO1 (roundabout guidance receptor 1)
- PAIP1 (poly(A) binding protein interacting protein 1)
- ABI1 (abl interactor 1)
- DACH1 (dachshund family transcription factor 1)
- ICE1 (interactor of little elongation complex ELL subunit 1)
- FASTKD5 (FASTK mitochondrial RNA regulator 5)
- ANXA3 (annexin A3)
- RLF (RLF zinc finger)
- SCAP (SREBF chaperone)
- NELFB (negative elongation factor complex member B)
- SLC47A1 (solute carrier family 47 member 1)
- UTP3 (UTP3 small subunit processome component)
- DROSHA (drosha ribonuclease III)
- PDCD6IP (programmed cell death 6 interacting protein)
- HEBP1 (heme binding protein 1)
- EXOC1 (exocyst complex component 1)
- AHNAK2 (AHNAK nucleoprotein 2)
- DNAJC1 (DnaJ heat shock protein family (Hsp40) member C1)
- C1QB (complement C1q B chain)
- DNTT (DNA nucleotidylexotransferase)
- CSRP2 (cysteine and glycine rich protein 2)
- MFAP2 (microfibril associated protein 2)
